Organism: Homo sapiens
Source: CM4AI KOLF21J CRISPRi Gene Perturbation Atlas, Harmonizome

Up-regulated genes (244):
AANAT, ABCA6, ACOT12, ADAM2, ADIRF, AKT1S1, ALPP, AMBN, ANKRD34A, ANKRD62, ASCL1, B4GALNT1, BMP2, BMX, BNIP5, BTBD16, C11orf16, C20orf144, CAGE1, CAPN9, CATIP, CCDC116, CCDC152, CCDC83, CCL19,
CCR3, CD274, CD300A, CD6, CD82, CDH6, CEACAM8, CETP, CFAP54, CHRDL2, CIDEA, CLEC18B, CMTM5, CNTN6, CPSF4L, CROCC, CST7, DCAF4L1, DEFB1, DEFB134, DEGS2, DHDH, DNAAF9, DYNC2I2, ECRG4,
EFCAB12, EFCAB3, EPB41L4A, ERBB4, F7, FA2H, FAM135B, FAM184B, FAM185A, FAM193B, FAM204A, FAM209B, FAM221B, FCER2, FGF21, FNDC8, FOXI2, GALNT15, GAST, GATA1, GGT6, GJC3, GLYAT, GOLGA8J, GPATCH4,
GRB7, GUCY2F, H2BC12L, H4C14, HAX1, HEPHL1, HES2, HEY1, HEYL, HINT2, HLA-DQA2, HTR7, HUS1B, IL21R, IL23R, IP6K3, ISG20L2, ISM2, ITGB2, KCND1, KCNV1, KL, KLC1, KLF1, KLK15,
LCN12, LCP1, LMNTD1, LOC102724877, LRRN4CL, LSR, MAPK10, MARCHF4, MC5R, METAP2, MOB3A, MRLN, MUC20, MYF5, MYF6, MYOT, NANOGNB, NANOS3, NBPF1, NDST4, NLRP9, NPIPA8, NPIPB15, NRAP, NUP205,
NUTM2F, OAS2, OGN, OR10G3, OR11A1, OR2A1, OR2B6, OR2V2, OR51B2, OR56B2, OR9Q1, ORC2, OTP, OVOL3, OXER1, PCDHAC1, PCDHB10, PCDHGA2, PCDHGA3, PEX6, PHACTR1, PI16, PLEKHG7, PLEKHS1, PLPPR1,
PNLIPRP1, PNPLA8, PODNL1, PPOX, PPP1R14C, PRDM13, PRPF18, PRR15L, PRR20G, PSORS1C1, PTH1R, RAB5C, RAB7B, RANBP17, RASL11A, RGPD5, RGS4, RIMBP2, RIPK3, RNF113A, RNF17, ROBO4, ROPN1, RSPH4A, RTCA,
SCIN, SCN2B, SCPPPQ1, SERPINA5, SERPINB3, SERTM2, SIGLEC11, SIPA1, SKOR1, SLA2, SLC12A3, SLC22A10, SLC22A13, SLC22A24, SLC25A15, SLC25A51, SLC30A2, SLC36A3, SLC38A6, SLC52A2, SLC66A2, SLC6A18, SLC6A7, SNX15, SPMAP2L,
SPMIP11, SPRYD4, STMND1, TAS2R43, TBX1, TBX22, TCF20, TCP11, TCP11X2, TDRD10, TEC, TEKT2, TMEM150B, TMEM17, TMEM176A, TMEM203, TMEM229A, TMEM74, TMIGD2, TMPPE, TNFRSF4, TPD52L1, TREH, TREML4, TRIM7,
TRMT112, TSN, TSPYL5, TTBK1, TTC14, TTC29, TTLL9, TYSND1, ULBP1, USP26, VIT, VPS13C, WFDC1, YPEL4, ZFP30, ZNF354C, ZNF385A, ZNF726, ZXDC

Silenced gene: NRDC
